Gene list: Dapagliflozin_NCI-H1573
Species: Homo sapiens
Database: Harmonizome dataset Tahoe Therapeutics Tahoe 100M Perturbation Atlas
Description: Dapagliflozin perturbation in NCI-H1573 cell line (Tahoe Therapeutics)
Set type: drug perturbation
Association: gene-drug perturbation associations by differential expression of gene following drug perturbation
Measurement: gene expression by RNA-seq

Increased expression (100):
- TXNRD1 (thioredoxin reductase 1)
- H1-0 (H1.0 linker histone)
- PPFIA1 (PPFI scaffold protein A1)
- ELL2 (elongation factor for RNA polymerase II 2)
- CES1 (carboxylesterase 1)
- NDRG1 (N-myc downstream regulated 1)
- PLEC (plectin)
- JMJD1C (jumonji domain containing 1C)
- USP34 (ubiquitin specific peptidase 34)
- EEF2 (eukaryotic translation elongation factor 2)
- TSC22D2 (TSC22 domain family member 2)
- HYOU1 (hypoxia up-regulated 1)
- BCAR3 (BCAR3 adaptor protein, NSP family member)
- PPP6R3 (protein phosphatase 6 regulatory subunit 3)
- ASH1L (ASH1 like histone lysine methyltransferase)
- FAM13A (family with sequence similarity 13 member A)
- FTH1 (ferritin heavy chain 1)
- P4HB (prolyl 4-hydroxylase subunit beta)
- TOP1 (DNA topoisomerase I)
- CPE (carboxypeptidase E)
- CSNK1A1 (casein kinase 1 alpha 1)
- CAMTA1 (calmodulin binding transcription activator 1)
- MYH9 (myosin heavy chain 9)
- SLTM (SAFB like transcription modulator)
- DNAJC3 (DnaJ heat shock protein family (Hsp40) member C3)
- ANKHD1 (ankyrin repeat and KH domain containing 1)
- TMEM165 (transmembrane protein 165)
- MCL1 (MCL1 apoptosis regulator, BCL2 family member)
- OGA (O-GlcNAcase)
- GRAMD1B (GRAM domain containing 1B)
- FER (FER tyrosine kinase)
- DYNC1H1 (dynein cytoplasmic 1 heavy chain 1)
- LRBA (LPS responsive beige-like anchor protein)
- MARK3 (microtubule affinity regulating kinase 3)
- ERRFI1 (ERBB receptor feedback inhibitor 1)
- LOC112694756 (uncharaterized LOC112694756)
- FAM193A (family with sequence similarity 193 member A)
- KDM2A (lysine demethylase 2A)
- NGLY1 (N-glycanase 1)
- PHLDA1 (pleckstrin homology like domain family A member 1)
- UBA6 (ubiquitin like modifier activating enzyme 6)
- FHIP1A (FHF complex subunit HOOK interacting protein 1A)
- HDLBP (high density lipoprotein binding protein)
- KMT2E (lysine methyltransferase 2E (inactive))
- HOOK2 (hook microtubule tethering protein 2)
- RICTOR (RPTOR independent companion of MTOR complex 2)
- HUWE1 (HECT, UBA and WWE domain containing E3 ubiquitin protein ligase 1)
- SLC9D1 (solute carrier family 9 member D1)
- DOCK5 (dedicator of cytokinesis 5)
- SMG1 (SMG1 nonsense mediated mRNA decay associated PI3K related kinase)
- EGFR (epidermal growth factor receptor)
- KANSL1 (KAT8 regulatory NSL complex subunit 1)
- AGO2 (argonaute RISC catalytic component 2)
- CNOT1 (CCR4-NOT transcription complex subunit 1)
- INTS6 (integrator complex subunit 6)
- ZNF638 (zinc finger protein 638)
- BIRC6 (baculoviral IAP repeat containing 6)
- SEMA4B (semaphorin 4B)
- ZFC3H1 (zinc finger C3H1-type containing)
- SAMD4A (sterile alpha motif domain containing 4A)
- PKM (pyruvate kinase M1/2)
- LRP12 (LDL receptor related protein 12)
- GCLC (glutamate-cysteine ligase catalytic subunit)
- PTK2 (protein tyrosine kinase 2)
- HNRNPU (heterogeneous nuclear ribonucleoprotein U)
- SRP54 (signal recognition particle 54)
- SEMA3C (semaphorin 3C)
- GSK3B (glycogen synthase kinase 3 beta)
- TPD52 (tumor protein D52)
- AFF1 (ALF transcription elongation factor 1)
- COPA (coat protein complex I subunit alpha)
- CANX (calnexin)
- KMT2A (lysine methyltransferase 2A)
- TTC3 (tetratricopeptide repeat domain 3)
- PDIA4 (protein disulfide isomerase family A member 4)
- DHFR (dihydrofolate reductase)
- BRD2 (bromodomain containing 2)
- ITGA2 (integrin subunit alpha 2)
- PAPOLA (poly(A) polymerase alpha)
- SRRM2 (serine/arginine repetitive matrix 2)
- NCOR1 (nuclear receptor corepressor 1)
- HSP90AB1 (heat shock protein 90 alpha family class B member 1)
- SLC7A11 (solute carrier family 7 member 11)
- PUM2 (pumilio RNA binding family member 2)
- NCKAP1 (NCK associated protein 1)
- COG5 (component of oligomeric golgi complex 5)
- ANO6 (anoctamin 6)
- DOCK1 (dedicator of cytokinesis 1)
- RNMT (RNA guanine-7 methyltransferase)
- BRWD1 (bromodomain and WD repeat domain containing 1)
- NBAS (NBAS subunit of NRZ tethering complex)
- ANKRD17 (ankyrin repeat domain 17)
- MKI67 (marker of proliferation Ki-67)
- ATP11A (ATPase phospholipid transporting 11A)
- TNRC6B (trinucleotide repeat containing adaptor 6B)
- ANKRD11 (ankyrin repeat domain 11)
- SEC31A (SEC31 homolog A, COPII component)
- NBEAL1 (neurobeachin like 1)
- PPP1R15A (protein phosphatase 1 regulatory subunit 15A)
- NPTN (neuroplastin)

Decreased expression (100):
- TMSB10 (thymosin beta 10)
- GAPDH (glyceraldehyde-3-phosphate dehydrogenase)
- ERO1A (endoplasmic reticulum oxidoreductase 1 alpha)
- TPT1 (tumor protein, translationally-controlled 1)
- PTMA (prothymosin alpha)
- CD55 (CD55 molecule (Cromer blood group))
- MT2A (metallothionein 2A)
- PTGS2 (prostaglandin-endoperoxide synthase 2)
- FTL (ferritin light chain)
- S100A10 (S100 calcium binding protein A10)
- RPL35A (ribosomal protein L35a)
- SLC38A1 (solute carrier family 38 member 1)
- AKR1C1 (aldo-keto reductase family 1 member C1)
- CAV1 (caveolin 1)
- ZMYND8 (zinc finger MYND-type containing 8)
- RPLP1 (ribosomal protein lateral stalk subunit P1)
- RPS24 (ribosomal protein S24)
- RNF213 (ring finger protein 213)
- ACTG1 (actin gamma 1)
- CEACAM6 (CEA cell adhesion molecule 6)
- CEACAM5 (CEA cell adhesion molecule 5)
- LDHA (lactate dehydrogenase A)
- NAMPT (nicotinamide phosphoribosyltransferase)
- BTG1 (BTG anti-proliferation factor 1)
- RPL12 (ribosomal protein L12)
- IFI6 (interferon alpha inducible protein 6)
- PHLDB2 (pleckstrin homology like domain family B member 2)
- B2M (beta-2-microglobulin)
- IER3 (immediate early response 3)
- RPLP0 (ribosomal protein lateral stalk subunit P0)
- RPL34 (ribosomal protein L34)
- CSTB (cystatin B)
- EGR1 (early growth response 1)
- RPS8 (ribosomal protein S8)
- STAT1 (signal transducer and activator of transcription 1)
- RPS25 (ribosomal protein S25)
- ANKRD12 (ankyrin repeat domain 12)
- SEC61G (SEC61 translocon subunit gamma)
- COXFA4L3 (cytochrome c oxidase associated subunit FA4L3)
- EFNA5 (ephrin A5)
- CALM1 (calmodulin 1)
- LANCL2 (LanC like glutathione S-transferase 2)
- CST3 (cystatin C)
- RPL23 (ribosomal protein L23)
- MYL12A (myosin light chain 12A)
- MT1X (metallothionein 1X)
- CCND1 (cyclin D1)
- ATP1B1 (ATPase Na+/K+ transporting subunit beta 1)
- EIF2AK2 (eukaryotic translation initiation factor 2 alpha kinase 2)
- PARP14 (poly(ADP-ribose) polymerase family member 14)
- NFKBIZ (NFKB inhibitor zeta)
- AREG (amphiregulin)
- ANXA2 (annexin A2)
- RPL37A (ribosomal protein L37a)
- RPS6 (ribosomal protein S6)
- EIF1 (eukaryotic translation initiation factor 1)
- RPL9 (ribosomal protein L9)
- HSP90B1 (heat shock protein 90 beta family member 1)
- S100P (S100 calcium binding protein P)
- RPS21 (ribosomal protein S21)
- HMGA1 (high mobility group AT-hook 1)
- LAMC2 (laminin subunit gamma 2)
- HSP90AA1 (heat shock protein 90 alpha family class A member 1)
- S100A9 (S100 calcium binding protein A9)
- RPL30 (ribosomal protein L30)
- UQCRB (ubiquinol-cytochrome c reductase binding protein)
- RPL36A (ribosomal protein L36a)
- S100A6 (S100 calcium binding protein A6)
- RPS27A (ribosomal protein S27a)
- RPL31 (ribosomal protein L31)
- RPS14 (ribosomal protein S14)
- RPS23 (ribosomal protein S23)
- RPL19 (ribosomal protein L19)
- RPS19 (ribosomal protein S19)
- CYP24A1 (cytochrome P450 family 24 subfamily A member 1)
- SLC38A2 (solute carrier family 38 member 2)
- RPLP2 (ribosomal protein lateral stalk subunit P2)
- KRT19 (keratin 19)
- LOC102724023 (glutamine amidotransferase class 1 domain containing 3B)
- THSD4 (thrombospondin type 1 domain containing 4)
- KRT7 (keratin 7)
- PERP (p53 apoptosis effector related to PMP22)
- S100A11 (S100 calcium binding protein A11)
- IGFBP5 (insulin like growth factor binding protein 5)
- NSUN6 (NOP2/Sun RNA methyltransferase 6)
- PNRC1 (proline rich nuclear receptor coactivator 1)
- HLA-B (major histocompatibility complex, class I, B)
- RPS17 (ribosomal protein S17)
- ARIH1 (ariadne RBR E3 ubiquitin protein ligase 1)
- SERPINB1 (serpin family B member 1)
- RAB7A (RAB7A, member RAS oncogene family)
- UBC (ubiquitin C)
- WSB1 (WD repeat and SOCS box containing 1)
- RAB27B (RAB27B, member RAS oncogene family)
- SPTSSA (serine palmitoyltransferase small subunit A)
- NAP1L1 (nucleosome assembly protein 1 like 1)
- RPS29 (ribosomal protein S29)
- YWHAB (tyrosine 3-monooxygenase/tryptophan 5-monooxygenase activation protein beta)
- PABPC1 (poly(A) binding protein cytoplasmic 1)
- RPL8 (ribosomal protein L8)
